Organism: Homo sapiens
Source: Harmonizome dataset LINCS L1000 CMAP CRISPR Knockout Consensus Signatures
Set type: gene perturbation
Association: gene-gene associations by differential expression of gene A following perturbation of gene B
Measurement: gene expression by L1000 assay

Increased expression (250):
STK10, PCNA, NPTX2, GATM, TMEM45A, CA2, KIF20A, NR2F1, SRGN, PCLAF, PRG2, KIF14, PDGFC, CLC, NUSAP1, SQLE, MYBL1, MCM2, H2AX, TMSB15A, FGFR2, VCAM1, FKBP4, MCM6, RAI14,
TXNDC9, PRC1, SLC37A4, NDNF, SLC38A2, DDX10, TNFSF13B, CEP15, CCND2, TYMS, PRIM1, GGH, GCLM, HBD, HMGCS2, ARNT2, TSPAN12, SUPV3L1, MCM5, MCM7, LAMP5, NID2, SNX5, ACAT2, AADAC,
SLC25A13, PLIN2, DNMT1, PLOD2, HOXC10, POLE2, PLA2G4A, FCER1A, PIP, DEPTOR, HHEX, SH3BGRL, PON3, OIP5, PLXNC1, GGCT, GRB7, CCDC92, DEFA4, FOXD1, ZNF395, TGFB1, MAD2L1, H2AZ1, KLHL23,
CALML5, PLPPR1, CDC7, LGR4, HPCAL1, MPO, SNRPB, SEC61G, ASPM, PHKA1, GINS2, SHC1, DEGS1, PDZD2, SPEN, WASF1, FRZB, MCTP2, CCNA2, SGMS1, MATCAP2, MOB4, COL11A1, TEX30, LEPR,
S100A7, XYLT1, OPN3, CPB1, TFR2, MINPP1, CNIH1, PBX1, PSMA2, PHTF2, CDC42EP3, SLC38A1, NEK2, MCM10, GPM6A, CYP51A1, DUT, CKS1B, TSPYL5, DEPDC1, GINS1, WIPF1, RAPGEF5, SCD, REEP5,
FHOD1, SEC63, OSMR, FMO3, AGPAT5, NRSN2, CDS1, ATP11B, TMEM97, NCAM1, ITGB3BP, COMP, PTS, SCARB2, RRM2, ARHGDIB, RDX, PCK1, TBC1D9B, ELOVL2, SOCS5, TMX1, SNAI2, MRPS2, HMGN3,
GET1, PTPN3, MSH2, MKKS, GBE1, CD40, CENPU, ARHGAP29, SDC3, BTBD3, ATRN, NCOA2, FASN, SOX11, EXPH5, HMGN5, ARG1, CNN3, TMEM131, CENPB, RPL10, COMT, POLE, DCUN1D4, HSD17B6,
ZWINT, NIT1, ORC1, FDX1, CXCL12, ELANE, NHERF1, RPS6KA5, PLN, RPA3, FGFR3, UTP18, POGLUT2, OGG1, CYTL1, KIF23, RAB11A, PBK, GSE1, B4GALT3, RIN3, CHST15, ADGRL2, BBIP1, RAD21,
SLC25A14, LRRC15, LSM6, TBC1D9, MICAL2, ISOC1, IDI1, RAPSN, TOX3, NBPF10, MPZL2, ESPL1, NOP56, LGALS1, ADGRL3, SLC23A2, REEP1, FOXM1, CEACAM8, FCGR2B, FBXO3, USP22, CYP2J2, GPAA1, HMGB2,
KCNK3, FANCI, IER5, ING2, TMED5, TOM1L1, CDKN3, DDX39A, FEN1, DGKD, ITGB6, SLC3A1, SLC6A3, SNRPG, APOC1, CHSY1, BBOX1, CENPX, CRKL, HELLS, IDH3B, ASPH, CD300A, CBX5, NCAPH

Decreased expression (250):
IFI27 ATF3 TUBB2A ISG20 LGALS3BP GULP1 BIK IFITM1 PSAP MX2 BAMBI SAT1 FXYD3 CXCL13 RNASET2 CRYAB ABLIM1 ELF3 PLA2G2A SELENOP ID1 GSTP1 SERPINF1 SCNN1A TGIF1
PALLD IL1RN COG7 CTSH CD9 CD3D ACTB DNAJB1 TLR4 CTSB IER3 CEACAM5 KLK11 BST2 ISG15 TNNC1 HSPB1 BTG2 APOL1 SMARCD2 HSPB8 DDIT4 MX1 GABARAPL1 GDF15
ADA CHKB ERAP2 TRIM22 CDKN1A SAMD9 IFI6 GMDS CXCL1 C3 RGS4 IGFBP6 LCK OAS1 SEMA3B SH3TC1 PKP1 TFF1 HERC6 CNTN1 MXRA7 NR1H2 LBH CD3E TSPAN8
SPINT2 DKK1 AKR1B10 KLF4 NPY MSX1 CXCL3 ECM1 ADAMTS1 DNTT PI3 CFB APOL2 GLUL EPS8L2 IL7R CXCL14 MITF ABHD2 IRS2 F2RL1 TRIM38 MUC5B CEACAM6 CHRDL1
ID3 CHP1 TENT5A KRT5 SERPINB6 IGFBP2 LCN2 SELENBP1 OASL IRF1 MVP XAF1 MAPKAPK2 NPDC1 BMP2 DDB2 IFIT3 FOSL2 SPINK1 KRT19 SULT1C2 MXRA5 VEGFA GBP2 CSRP2
SHFL APOL6 UBE2L6 SPON2 COL5A2 EIF2S3 ETFB MAL PARN YBX3 SLC18A1 R3HDM4 MMP12 ICA1 GPX2 KLK10 PLAAT4 ASNS NDRG1 NCKAP1L PIM1 SERPINB1 FUCA1 SIRT3 RIGI
WFDC2 LEFTY1 PGGHG AHNAK2 FABP5 VDAC1 VPREB1 HMOX1 FMO2 ZNF451 RRAS PSMB9 AOC1 OAS2 LYN MYL6B SEL1L3 IFI44L OFD1 SELE PLTP PEBP1 ENPP2 NUDT4 ZNF185
KDM5A DMTF1 CD79A CHRNA3 LAMB3 CH25H KRT13 LEF1 ANXA2 ATP6V0E2 DNAJB2 RETREG1 TAF10 FOXO1 IFIT1 MZB1 IGF1 PMEL LPP STK38L ACKR1 EGR3 SERPINB5 CST3 TFF3
ACTG2 SOX4 DYRK3 PRDX1 CAPG BTG1 COL6A1 GIMAP4 TCIM GPNMB RGL1 TSPAN1 LPAR6 MSLN IFI44 LGALS9 BPIFA1 SPIB TYMP SORD ABCA1 BLNK ALDH2 SASH3 BIN1
H2AC6 RHOB GSDME VNN1 RAB11FIP1 EMP1 HLA-B POU2AF1 ACOT9 SPRR2B USP18 NR4A1 KRT14 PRR5 ANXA2P2 BBLN SCAND1 AQP3 MME GPRC5A PIK3R1 PLLP TFPI PRSS3 SERINC5

Gene list: KCNH5
potassium channel, voltage gated eag related subfamily H, member 5. This gene encodes a member of voltage-gated potassium channels. Members of this family have diverse functions, including regulating neurotransmitter and hormone release, cardiac function, and cell volume. This protein is an outward-rectifying, noninactivating channel. Alternative splicing results in multiple transcript variants. [provided by RefSeq, Jul 2013] (NCBI Entrez Gene Database, 27133)
Link: https://ncbi.nlm.nih.gov/gene/27133
